# BACH2

Organism: Homo sapiens
Source: Harmonizome dataset CM4AI KOLF21J CRISPRi Gene Perturbation Atlas
Set type: gene perturbation
Association: gene-gene perturbation associations by differential expression of gene A following perturbation of gene B
Measurement: gene expression by RNA-seq

BTB and CNC homology 1, basic leucine zipper transcription factor 2.  (NCBI Entrez Gene Database, 60468)

Increased expression (219):
GGT6, WDR87, SLC46A2, LRRTM3, CELF6, OR2B6, UNC13C, GRXCR2, RIMBP2, TM4SF20, OR10A2, PDE6C, CD6, PEX2, MTNR1B, CAPN11, CAPN14, SECTM1, OR5H6, SYCP2, GPR6, PIGZ, GPR75, APLN, SH2D6,
DUSP10, SPP2, KCNE1, TTLL2, MISP, HBD, MRC1, TP53TG5, PRR29, ABCA4, HIC1, LCN12, NCKAP1L, GJB5, CSMD3, XCL1, ADH1A, OPRL1, FABP4, TAL2, TNIP3, PECAM1, HAS1, NWD2, TLE6,
CIMIP2A, SLC7A13, SELE, PTH1R, ZNF726, FKBP4, LTB4R2, CD300LF, GPR35, STX11, RGP1, SQOR, STIMATE, SMIM32, EXOC1L, ANKRD42-DT, KIF1C-AS1, RPS21-DT, SMIM43, CFAP276, SPEM2, MPIG6B, TBXT, PKD2L1, SMLR1,
SLC2A5, C7, CDKN2A, PIWIL1, C6orf118, RANBP1, SH3TC2, DMBX1, GOLGA7B, TMEM236, CKB, PGA5, PABPC1L2A, COMMD7, TMPRSS6, IFIT1B, HSPA6, ZNF705A, ABCA9, IL16, ZAR1L, HAL, PLEK2, CCDC17, SLC10A4,
CEBPE, EVPLL, PRR23A, TEX19, CHI3L2, KISS1, PCDH12, RGCC, KLK15, KLK11, LENEP, WDR7, PEBP4, SLC11A1, TESPA1, DQX1, SYNE3, PIH1D2, KCNS1, CXCR5, CTAGE4, KLF4, BPIFB3, WFDC6, MORN5,
SEZ6L, AGAP2, KCNA5, MEPE, GBX2, LMX1B, LRRN4, CNGB1, SFTA2, LRRC24, LRRC26, LY6G6C, SERPINB3, SLC35F6, SLC25A31, NTN5, IP6K3, CTSF, PGR, SLC38A8, PLCD4, AKR7A3, RGS4, TMPPE, MOBP,
OR52N2, CERS3, PITX2, CCDC166, MEIG1, OR10G4, KCNJ15, CARNS1, C9orf57, ZMYND10, ONECUT1, PTPN7, EIF3CL, TMPRSS12, NPC1L1, NRGN, NLRP9, POLH, IFITM10, ANXA1, CD22, ADRA1B, KCNC1, GPT, SLC10A6,
DDX53, IGFBP7, CNTF, IL17REL, EDN3, ABCG8, BOLA2, SGCA, KRT17, LDHAL6A, LRRD1, GABRG1, ITIH4, RTP1, FGF18, MTCP1, SNX32, DOK5, VPS54, BYSL, GJD2, LCNL1, MLANA, CCDC152, WNK3,
MIDEAS, FNDC1, EXOSC7, MAPK7, KLHL26, CLN6, COG5, AHNAK, TBL1X, ZFAND2B, COG4, MYLK, MFGE8, EEIG1, PEX3, RAB5C, UMAD1, DEF8, DOCK4

Decreased expression (104):
- MMP28 (matrix metallopeptidase 28)
- BMP2 (bone morphogenetic protein 2)
- LRRC55 (leucine rich repeat containing 55)
- BCAS1 (brain enriched myelin associated protein 1)
- POTEJ (POTE ankyrin domain family member J)
- ANKRD31 (ankyrin repeat domain 31)
- HYAL3 (hyaluronidase 3)
- RAB3IL1 (RAB3A interacting protein like 1)
- MNT (MAX network transcriptional repressor)
- ZMYND15 (zinc finger MYND-type containing 15)
- BTN1A1 (butyrophilin subfamily 1 member A1)
- FGF20 (fibroblast growth factor 20)
- FRMPD1 (FERM and PDZ domain containing 1)
- ARSF (arylsulfatase F)
- ATOH1 (atonal bHLH transcription factor 1)
- CRIP1 (cysteine rich protein 1)
- EIF1AD (eukaryotic translation initiation factor 1A domain containing)
- WDR5B (WD repeat domain 5B)
- FGF7 (fibroblast growth factor 7)
- KRTAP13-4 (keratin associated protein 13-4)
- RGL4 (ral guanine nucleotide dissociation stimulator like 4)
- ICAM1 (intercellular adhesion molecule 1)
- WNT5A (Wnt family member 5A)
- DNAH1 (dynein axonemal heavy chain 1)
- ANXA9 (annexin A9)
- NOXRED1 (NADP dependent oxidoreductase domain containing 1)
- IL4I1 (interleukin 4 induced 1)
- RPA4 (replication protein A4)
- VSIG1 (V-set and immunoglobulin domain containing 1)
- LDB3 (LIM domain binding 3)
- ANKRD55 (ankyrin repeat domain 55)
- TPPP3 (tubulin polymerization promoting protein family member 3)
- ACP3 (acid phosphatase 3)
- SDR42E2 (short chain dehydrogenase/reductase family 42E, member 2)
- H1-0 (H1.0 linker histone)
- CLEC4A (C-type lectin domain family 4 member A)
- TMEM258 (transmembrane protein 258)
- C13orf42 (chromosome 13 open reading frame 42)
- ANO5 (anoctamin 5)
- MKLN1 (muskelin 1)
- MRAP (melanocortin 2 receptor accessory protein)
- CES2 (carboxylesterase 2)
- NKX3-1 (NK3 homeobox 1)
- ACOT6 (acyl-CoA thioesterase 6)
- FBXL5 (F-box and leucine rich repeat protein 5)
- GHDC (GH3 domain containing)
- ZNF572 (zinc finger protein 572)
- PLEKHD1 (pleckstrin homology and coiled-coil domain containing D1)
- CAMK2A (calcium/calmodulin dependent protein kinase II alpha)
- PLET1 (placenta expressed transcript 1)
- SFRP5 (secreted frizzled related protein 5)
- SKIC8 (SKI8 subunit of superkiller complex)
- KICS2 (KICSTOR subunit 2)
- RPS18 (ribosomal protein S18)
- RAB1A (RAB1A, member RAS oncogene family)
- PRKAR1A (protein kinase cAMP-dependent type I regulatory subunit alpha)
- MTX2 (metaxin 2)
- NOTCH2NLC (notch 2 N-terminal like C)
- ARK2C (arkadia (RNF111) C-terminal like ring finger ubiquitin ligase 2C)
- SLC16A1 (solute carrier family 16 member 1)
- HSPB1 (heat shock protein family B (small) member 1)
- MRPL48 (mitochondrial ribosomal protein L48)
- NRIP2 (nuclear receptor interacting protein 2)
- HTR2B (5-hydroxytryptamine receptor 2B)
- TBC1D10B (TBC1 domain family member 10B)
- TICRR (TOPBP1 interacting checkpoint and replication regulator)
- RELCH (RAB11 binding and LisH domain, coiled-coil and HEAT repeat containing)
- ARID3A (AT-rich interaction domain 3A)
- ANXA2 (annexin A2)
- MAN2C1 (mannosidase alpha class 2C member 1)
- ATP11C (ATPase phospholipid transporting 11C (ATP11C blood group))
- CNPY4 (canopy FGF signaling regulator 4)
- RECK (reversion inducing cysteine rich protein with kazal motifs)
- TRIM71 (tripartite motif containing 71)
- P3H1 (prolyl 3-hydroxylase 1)
- NBPF19 (NBPF member 19)
- TTLL3 (tubulin tyrosine ligase like 3)
- HJV (hemojuvelin BMP co-receptor)
- CFAP221 (cilia and flagella associated protein 221)
- SUPT20H (SPT20 homolog, SAGA complex component)
- UBN1 (ubinuclein 1)
- FRZB (frizzled related protein)
- CMIP (c-Maf inducing protein)
- STK39 (serine/threonine kinase 39)
- SNTG2 (syntrophin gamma 2)
- CYCS (cytochrome c, somatic)
- DGCR8 (DGCR8 microprocessor complex subunit)
- EDEM1 (ER degradation enhancing alpha-mannosidase like protein 1)
- CCDC174 (coiled-coil domain containing 174)
- DENND2D (DENN domain containing 2D)
- MPPED1 (metallophosphoesterase domain containing 1)
- CLP1 (cleavage factor polyribonucleotide kinase subunit 1)
- FZD5 (frizzled class receptor 5)
- BACH2 (BACH transcriptional regulator 2)
- KCTD15 (potassium channel tetramerization domain containing 15)
- EIF2D (eukaryotic translation initiation factor 2D)
- B3GNT7 (UDP-GlcNAc:betaGal beta-1,3-N-acetylglucosaminyltransferase 7)
- AGO2 (argonaute RISC catalytic component 2)
- BUD31 (BUD31 spliceosome associated protein)
- TOR1A (torsin family 1 member A)
- SYNPO2 (synaptopodin 2)
- BBOX1 (gamma-butyrobetaine hydroxylase 1)
- RBM48 (RNA binding motif protein 48)
- MARK3 (microtubule affinity regulating kinase 3)
